Organism: Homo sapiens
Source: BioGRID ORCS
Library: Brunello (human) (CRISPRn, knockout, Cas9)
Format: Pool, positive selection
Genes scored: 19115
Analysis: MaGeCK
Hit criterion: Score.1 (FDR) < 0.25
Study: Grodzki M (2022), PMID 35086559

Hits (61):
- TP53 (tumor protein p53): FDR 0.00165
- LYSET (lysosomal enzyme trafficking factor): FDR 0.00165
- EDC4 (enhancer of mRNA decapping 4): FDR 0.00165
- Non-Targeting: FDR 0.00371
- TLNRD1 (talin rod domain containing 1): FDR 0.00693
- TBC1D7 (TBC1 domain family member 7): FDR 0.00743
- SMCHD1 (structural maintenance of chromosomes flexible hinge domain containing 1): FDR 0.0106
- ALG5 (ALG5 dolichyl-phosphate beta-glucosyltransferase): FDR 0.013
- SEC63 (SEC63 protein translocation regulator): FDR 0.0408
- INTS12 (integrator complex subunit 12): FDR 0.0408
- ERICH6B (glutamate rich 6B): FDR 0.0408
- CCZ1 (CCZ1 vacuolar protein trafficking and biogenesis associated): FDR 0.0408
- DNM2 (dynamin 2): FDR 0.043
- SLC30A1 (solute carrier family 30 member 1): FDR 0.0442
- CDH2 (cadherin 2): FDR 0.0479
- RNF7 (ring finger protein 7): FDR 0.0702
- KBTBD6 (kelch repeat and BTB domain containing 6): FDR 0.0702
- SARNP (SAP domain containing ribonucleoprotein): FDR 0.0734
- ERGIC3 (ERGIC and golgi 3): FDR 0.0816
- ITFG2 (integrin alpha FG-GAP repeat containing 2): FDR 0.0816
- URAD (ureidoimidazoline (2-oxo-4-hydroxy-4-carboxy-5-) decarboxylase): FDR 0.0816
- HAPSTR1 (HUWE1 associated protein modifying stress responses): FDR 0.0816
- WDR35 (WD repeat domain 35): FDR 0.0816
- TMEM39A (transmembrane protein 39A): FDR 0.0877
- RFX7 (regulatory factor X7): FDR 0.0877
- RFXAP (regulatory factor X associated protein): FDR 0.0916
- XRN1 (5'-3' exoribonuclease 1): FDR 0.097
- ARVCF (ARVCF delta catenin family member): FDR 0.0995
- FIBP (FGF1 intracellular binding protein): FDR 0.0995
- PIK3IP1 (phosphoinositide-3-kinase interacting protein 1): FDR 0.107
- MYH13 (myosin heavy chain 13): FDR 0.112
- MPLKIP (M-phase specific PLK1 interacting protein): FDR 0.116
- ALG9 (ALG9 alpha-1,2-mannosyltransferase): FDR 0.116
- PDIA6 (protein disulfide isomerase family A member 6): FDR 0.12
- INTS6 (integrator complex subunit 6): FDR 0.12
- FOXC1 (forkhead box C1): FDR 0.12
- NAGPA (N-acetylglucosamine-1-phosphodiester alpha-N-acetylglucosaminidase): FDR 0.121
- FAM240A (family with sequence similarity 240 member A): FDR 0.127
- THAP7 (THAP domain containing 7): FDR 0.134
- PIK3AP1 (phosphoinositide-3-kinase adaptor protein 1): FDR 0.14
- IGSF11 (immunoglobulin superfamily member 11): FDR 0.14
- VAC14 (VAC14 component of PIKFYVE complex): FDR 0.141
- FBXW10 (F-box and WD repeat domain containing 10): FDR 0.141
- TMEM41B (transmembrane protein 41B): FDR 0.141
- HS3ST3B1 (heparan sulfate-glucosamine 3-sulfotransferase 3B1): FDR 0.149
- FUT3 (fucosyltransferase 3 (Lewis blood group)): FDR 0.15
- RMC1 (regulator of MON1-CCZ1): FDR 0.159
- KICS2 (KICSTOR subunit 2): FDR 0.159
- RND3 (Rho family GTPase 3): FDR 0.162
- CCM2 (CCM2 scaffold protein): FDR 0.181
- GFRAL (GDNF family receptor alpha like): FDR 0.198
- DAZ3 (deleted in azoospermia 3): FDR 0.234
- GPR183 (G protein-coupled receptor 183): FDR 0.234
- MOSPD1 (motile sperm domain containing 1): FDR 0.238
- RABGEF1 (RAB guanine nucleotide exchange factor 1): FDR 0.238
- SCAF4 (SR-related CTD associated factor 4): FDR 0.238
- DNAH2 (dynein axonemal heavy chain 2): FDR 0.238
- GPR108 (G protein-coupled receptor 108): FDR 0.238
- KCNAB3 (potassium voltage-gated channel subfamily A regulatory beta subunit 3): FDR 0.238
- HERPUD2 (HERPUD family member 2): FDR 0.241
- PPP1R3B (protein phosphatase 1 regulatory subunit 3B): FDR 0.241

Screen: Increased resistance to virus in HEK293T/ACE2, Virus: SARS-CoV-2 (Strain UF-1) 0.1 MOI
A genome-wide CRISPR screen was carried out in HEK293T-hACE2 cells to identify host factors required for SARS-CoV-2 infection.|(File 6 HEKSARS Reinfection_0.1: MAGeCK HEK293T-Ace2 SARS-CoV-2 High MOI 0.1 re-infection day 7  (d 20 total))
Cells: HEK293T/ACE2 (Embryonic Kidney Cell Line)
Setup: Virus Exposure, 20 Days, Virus: SARS-CoV-2 (Strain UF-1) 0.1 MOI
Phenotype: response to virus
